Gene list: Differential Sh2B3 Knockout Wild GSE65348 1
Species: Mus musculus
Database: Enrichr library RNAseq Automatic GEO Signatures Mouse
Study: GSE65348
Set type: genes differentially expressed between conditions of a GEO RNA-seq study

Up-regulated or higher (250):
2310057M21Rik, 2410002F23Rik, 2610528J11Rik, Abcb6, AC245272.1, Acacb, Acad10, Acer2, Adamts14, Ahcyl, Akr1b10, Akr1c13, Aldh1a7, Anapc16, Ankrd28, Arhgap33, Arpc5l, Arsb, Atp1b1, Atp6-ps, Baiap3, Bbc3, BC024978, Bckdk, Bkgd,
CAAA01147332.1, Cacna1h, Capn3, Cavin1, Cbx2, Ccdc9, Ccl5, Ccnf, Cd151, Cd59a, Cdca7l, Cecr2, Cenpe, Cep89, Ces2e, Clca3a1, Clcn5, Clec4g, Col18a1, Coro2a, Cox5a, Cplx2, Csrp1, Cst7, Ctla2a,
Ctla2b, Ctsw, Cyb5a, Dbp, Dclk2, Ddrgk1, Dhfr, Dhx35, Dmac1, Dmac2, Dok2, Dpys, Drc1, E2f3, E2f7, Erdr1x, Etfb, Etfbkmt, F2rl2, F2rl3, Fads2, Fbl, Galk1, Gbp6, Gcdh,
Gipc1, Gm10052, Gm10073, Gm10123, Gm10175, Gm10182, Gm11847, Gm13340, Gm13981, Gm14305, Gm15531, Gm2026, Gm28437, Gm28438, Gm28661, Gm5148, Gm5537, Gm5641, Gm5829, Gm614, Gm9794, Gp1bb, Gp9, Gpr155, Gramd1c,
Grb7, Gsta2, Gstk1, Gstt1, Gzma, Gzmb, H2-Q4, H2-T11-ps, H2ax, Haao, Heatr9, Hells, Herc3, Hes6, Hid1, Hjv, Hspb8, Hyi, Iah1, Ifitm10, Klra1, Klra13-ps, Klra4, Klra7, Klra8,
Klra9, Klrb1a, Klrb1c, Klrc2, Klrd1, Klre1, Klri2, Klrk1, Lamp5, Lpin1, Lrrc24, Ly6g6f, Mad2l2, Maged2, Mcoln2, Mettl26, Mr1, Mrps34, mt-Atp8, mt-Cytb, mt-Nd6, Mvk, Mxra7, Myb, Myl9,
Ncald, Nck2, Nckap5l, Ncr1, Nkg7, Nme1, Nmnat2, Nrarp, Nsdhl, P2rx1, Pald1, Pcp4l1, Pcx, Pde1c, Pde2a, Pdk1, Pf4, Phldb3, Pick1, Plvap, Pogk, Ppic, Ppif, Ppil1, Ppm1j,
Prf1, Prkcq, Ptprn, Rab37, Racgap1, Rag1, Rbx1-ps, Rcn1, Rida, Ripor3, RP23-145I16.3, RP23-325D10.3, Rpl14-ps1, Rpl23a-ps3, Rpl39-ps1, Rsu1, Ryk, S100a1, Samd3, Sardh, Serpinb2, Serpinb9, Serpinb9b, Shfl, Slamf7,
Slc14a1, Slc20a2, Slc24a5, Slc25a1, Slc2a9, Slc6a4, Snrpf, Socs1, Sox4, Spo11, Ssr4, Stmn1, Ston1, Surf2, Sytl3, Tagap1, Tarbp2, Tbx21, Tm7sf2, Tmem108, Tmem191, Tmem242, Tpm2, Treml1, Trim5,
Trmt112-ps2, Tspan12, Tstd3, Ttc21b, Tuba4a, Tubb1, Tubb3, Txndc5, Ubxn11, Uhrf1, Ung, Upb1, Upf3b, Uqcr11, Usp11, Vkorc1, Wdr83, Zc3h6, Zdhhc14, Zfp512, Zfp606, Zfp775, Zfp783, Zfp956, Zkscan8

Down-regulated or lower (250):
A530064D06RIK, Abhd2, Acap2, Agap1, Agpat5, Amz1, Ankrd33b, Antxr2, Aqp9, Arfip1, Arg2, Arhgap25, Arid4a, Arrdc3, Asap1, Atf3, Atxn7l1, Bcl3, Bmp2k, Btg2, C5ar1, C5ar2, Camk1d, Ccdc50-ps, Ccl6,
Ccpg1, Ccr1, Cd101, Cd300a, Cd300lb, Cd300ld, Cd44, Cd52, Cdk17, Cebpa, Cebpb, Cep120, Cfap43, Clec4d, Clec4e, Clec7a, Clip1, Cnih4, Cnnm4, Cnr2, Coq10b, Cry1, Csf1, Csf2rb, Csf3r,
Cxcr2, Cxcr4, Cytip, Dcaf10, Ddi2, Dhrs9, Dhx40, Dusp1, Eif4ebp2, Ell2, Emb, Entpd1, Erlin1, Ets2, Fam13b, Fam221b, Fcgr3, Fem1c, Fgl2, Flvcr1, Fmo1, Fos, Fosb, Fosl2, Foxn2,
Gad1-ps, Gcnt2, Glipr1, GM14548, Gm14633, Gm15433, Gm2011, Gm4045, Gm4202, Gm42878, Gm6206, Gm7334, Gm8624, Gpr65, Gsr, Hapstr1, Hbb-bh1, Hcar2, Hdc, Hgsnat, Hmgn2, Hspa4l, Ifngr2, Il1b, Il1rn,
Il6ra, Il9r, Ipcef1, Iqgap1, Irak3, Irs2, Itprid2, Jaml, Jdp2, Kctd12, Kdm6b, Kif1b, Kif23, Kif24, Kifbp, Klf3, Klf6, Kpna4, Kras, Lbr, Lilra6, Lipe, Lmnb1, Lmtk2, Lpcat2,
Lrrc8d, Lyst, Maml1, Maml3, Map3k3, Marchf6, Max, Mcemp1, Mcf2l, Med13l, Mier3, Mpzl3, Msl2, Msrb1, Mxd1, Myadm, Naif1, Ndel1, Nfam1, Niban1, Nlrp12, Nlrp3, Nod2, Nuak2, Nudt4,
Nufip2, Nup98, Pacs1, Pak2, Pctp, Per1, Pgap6, Phaf1, Pilra, Pira2, Pknox1, Pla2g7, Plaur, Plbd1, Pld1, Plekhm3, Ppp1r2, Ppp1r3b, Pramel12, Prex2, Mbp, Psg23, Pstpip2, Ptafr, Ptp4a1,
Rab11fip1, Rassf3, Rdh12, Reep3, Rell1, Resf1, Retn, Rin3, Rnf130, Rnf144a, Rps16-ps2, Rps2-ps10, Rps27a-ps3, Rybp, Sass6, Scnn1a, Sec24b, Selenon, Sesn2, Sft2d2, Sfxn5, Sgip1, Sgms1, Sgms2, Sgpl1,
Shoc2, Sik1, Sipa1l2, Slc16a3, Slc25a33, Slc2a1, Slc2a6, Slc35a5, Slc35e1, Slc37a2, Slc38a6, Slc72a1, Slc7a11, Sntb2, Snx18, Snx20, Spidr, Spty2d1, Ssh2, Stat5b, Stat6, Stk17b, Susd6, Tgfbi, Thbd,
Themis2, Tiparp, Tlr2, Tmem33, Tnfaip2, Tnfrsf1a, Tnfrsf1b, Tob1, Lcp1, Tpd52, Trem1, Trem3, Trim25, Tspan13, Tspan2, Ubl3, Ubxn4, Vgll4, Wdfy2, Wdr89, Zbtb39, Zdhhc7, Zfp36l2, Zswim6, Zxdc
